CPC015 A549 24H-ticlopidine hydrochloride-10.0
Homo sapiens, Enrichr library LINCS L1000 Chem Pert

Set type: genes differentially expressed after treatment with a drug or compound
Resource: https://clue.io/

Up-regulated or higher (36):
- ATXN7L1 (ataxin 7 like 1)
- LOXL1 (lysyl oxidase like 1)
- EPHB2 (EPH receptor B2)
- RAB11FIP2 (RAB11 family interacting protein 2)
- EPS8L2 (EPS8 signaling adaptor L2)
- CREBBP (CREB binding lysine acetyltransferase)
- DOCK6 (dedicator of cytokinesis 6)
- ADGRB3 (adhesion G protein-coupled receptor B3)
- BCAT1 (branched chain amino acid transaminase 1)
- CLCN4 (Cl-/H+ antiporter 4)
- DLGAP1 (DLG associated protein 1)
- EDEM1 (ER degradation enhancing alpha-mannosidase like protein 1)
- ADAP2 (ArfGAP with dual PH domains 2)
- ANAPC5 (anaphase promoting complex subunit 5)
- CHL1 (cell adhesion molecule L1 like)
- CACNA1I (calcium voltage-gated channel subunit alpha1 I)
- CD4 (CD4 molecule)
- DTX3 (deltex E3 ubiquitin ligase 3)
- GYG2 (glycogenin 2)
- ADCY2 (adenylate cyclase 2)
- ACKR4 (atypical chemokine receptor 4)
- CD320 (CD320 molecule)
- CEP135 (centrosomal protein 135)
- PLP2 (proteolipid protein 2)
- CALM1 (calmodulin 1)
- AOX1 (aldehyde oxidase 1)
- DYNLT3 (dynein light chain Tctex-type 3)
- ATF7IP (activating transcription factor 7 interacting protein)
- IGFBP1 (insulin like growth factor binding protein 1)
- CASKIN2 (CASK interacting protein 2)
- STAMBP (STAM binding protein)
- CDC5L (cell division cycle 5 like)
- BET1 (Bet1 golgi vesicular membrane trafficking protein)
- BID (BH3 interacting domain death agonist)
- C6orf62 (chromosome 6 open reading frame 62)
- APOA1 (apolipoprotein A1)

Down-regulated or lower (43):
CXCR5 SYNRG ACD KIF2A IDS CETN3 PSMD10 DRP2 PRPF4 OR2W1 KCNH6 CLEC16A ITSN1 DBP ATXN10 ASAP2 APAF1 ACSF2 IFNA2 ALG12 MOCS2 MTA2 PHC1 ITPK1 IL17RC
CNGB1 PIK3R3 FAM234B HUS1 ZNF83 TADA3 SLC3A2 KLHL9 IFI44L ARHGAP28 TMEM106C IDUA EML3 HSPG2 ASB4 ANK1 RPL18 ZNF821
